Gene list: CRCGN015_MCF10A_48H:A19
Species: Homo sapiens
Database: Harmonizome dataset Carcinogenome Chemical Perturbation Carcinogenicity Signatures
Description: n-[4-(5-nitro-2-furyl)-2-thiazo?lyl]formamide 98.33 um perturbation at 48 h in MCF10A (Carcinogenome)
Set type: small molecule perturbation
Association: gene-small molecule perturbation associations by differential expression of gene following small molecule perturbation
Measurement: gene expression by L1000 assay

Increased expression (79):
SLC1A4 ABCA7 SIRT3 FKBP14 ARMCX2 AMDHD2 LOC102724560 SPEF1 RASSF7 ZNF688 B9D1 GSDMD PNPLA6 IL10RA DNAH6 FPGS GARS1 TTC38 TYK2 NEK11 NME6 MAP1S STRN4 FGF6 BZW2
ACVRL1 SCTR CRY2 WIF1 ZNF358 DTX2 CPT1B ORAI3 UCP2 SLC28A1 MAPK12 SLC22A2 CTDSPL RGS14 HMGN3 ADORA3 NT5DC2 ENG NOD1 CDK5RAP3 DRP2 SH3TC1 EFHC1 FTO APOBEC2
CRYM CNTFR NBEAL2 OSBPL10 TCF7L1 PNKP HAMP CLTC BBOX1 IPO13 LRRC32 PRKD2 ARHGAP24 TBC1D10C FUT1 ZNF580 RNPEPL1 MYF6 SPOCK2 TMEM94 WDR19 KLK5 TOR4A CUBN SH3GL1
GADD45A PIK3C2A TNFSF12 CAND2

Decreased expression (43):
BIRC2 PGAM4 PSMD10 RXYLT1 ENOPH1 DHRS7 SLC31A2 ZNF184 FASTKD5 FRAT2 TGFBI ZNF443 BPNT2 UTP3 CREG1 FUT4 FAM13B ATP6AP2 FBXO7 IGFBP7 LYST PRRC1 YAP1 ATG3 CHORDC1
MSMO1 SLC35A5 RRAGD NPTN ZEB2 TRIM27 MCUR1 BAG1 H2AZ1 RAPGEF6 RLF LCMT2 FXYD3 HERPUD1 JARID2 SPPL2A ARL14 CST3
